Gene list: RRM2B KD human GSE25238 sample 815
Species: Homo sapiens
Database: Enrichr library Gene Perturbations from GEO
Study: GSE25238
Set type: genes differentially expressed after knockdown, knockout, mutation or overexpression of the named gene
Resource: http://www.ncbi.nlm.nih.gov/geo/

Up-regulated or higher (312):
CNTRL, FCN3, ZNF165, LSP1P3, CARTPT, SSX7, NAALAD2, RRP9, SLC24A1, POLR2D, ANKRD20A9P, SLC12A8, POLR3G, ARHGAP19, IFIT1, LYZL6, SCRG1, PIGW, CDKL4, ZNF93, ILF3-DT, DRC3, NME8, ASNS, ZNF702P,
LSM7, RFT1, SLC35F1, ZNF695, PTH, ZNF321P, C9orf78, LAMP3, SNORD113-3, PDXP, KTN1-AS1, SPINK1, LOC646903, NPR3, FJX1, CORIN, TAF5, PPDPFL, GRB10, ANKRD13B, TSSK3, ZNF25, MIR222, FAM133A, GPR82,
TYRP1, PRSS58, ETV5, SPZ1, MIR495, SUPT3H, RARG, PMAIP1, SYT11, LCP1, LZTS1-AS1, CTAGE7P, WHR1, ZNF304, HDGFL2, TXNDC8, ZNF354A, NLRP14, BICD2, MEF2C, CLCA1, PRAMEF4, CCDC112, DZIP3, IAPP,
CDH7, CCDC26, EFCAB13, TMEM232, NLGN1, EMCN, MIR137HG, OTOGL, SNORD37, SNORD116-27, SYNPO2, KCNA2, KIR2DS5, ZW10, LILRA4, ZNF616, ANKRD30A, STAP1, JPX, SNORD115-25, IFI44, SPO11, RUMY1, ZNF239, ZNF847P,
IL1A, LHX8, TRPC4, FRG2C, SYDE2, SLFN11, H2BC3, OR4C11, C4A, OR3A3, RGS2, SMC1B, ZRANB3, CLEC6A, CPEB1, SFTPD, EGFL6, LOC100129112, SPRY2, PYCR1, ITPR2, TMPRSS11B, ZNF816, MC2R, LAMA1,
IFI27, IFT27, MAPK6, NLN, ZFPM2, COQ8A, UIMC1, FBXO24, GPR158, COL9A1, KDM2B, SNORD115-38, HSP90AA6P, NT5DC3, CEMIP, DHX37, FMO1, OR5AU1, ALLC, RASSF4, CEP83, SEPTIN4, POLR3D, ZNF664, HPDL,
CYP1B1, SYCE2, GANAB, RNF44, SETD7, ODAPH, ANK2, BTK, AREG, DEPDC4, PSG3, TOP1MT, EREG, NUDCD3, HPS4, LEKR1, SNORA70D, WBP4, IL36B, TSGA10, AFAP1-AS1, OR5T2, LBP, POTEA, MLIP,
HERC5, ACSBG2, GTF3A, GPR45, OGFR, TEX26, MRC2, PITPNC1, INSL5, S100Z, PDE8A, SEMA3D, CCDC88C, CHST14, MIR190A, CCDC159, NR1D2, MIR124-3, CD36, CCR1, KIF15, CCDC196, IGFBP3, RPTN, CXCL11,
SLC25A52, LRIT3, LOC100129345, SMCO3, TOMM22, DENND5A, NFKBIB, EVI2B, SUSD3, SERPINB3, FAM186A, GCA, ZNF737, SNORD115-15, BEND3, IFI6, SLC9C2, ZNF229, SPATA45, POLR3GL, OR52B6, RPL26L1, EPGN, SLC7A8, DUSP19,
SYT10, MICAL2, SCRT2, IRAK3, TNFRSF11B, SNORD42A, TDRD5, RNU5F-1, TPM4, CD28, SNORD20, LINC00208, SNORD116-13, PTPRR, FOXP4, SNORD58A, TNFSF15, ZNF202, KCTD16, ZNF766, XAGE5, FOS, RRP12, SLC1A3, FKBP14,
ZNF426, THUMPD3-AS1, CLDN20, IFI44L, SYTL3, RALYL, MBOAT4, ETV1, MND1, ZNF865, LIX1, PLAT, SNORA41, DDHD1, UNC13A, RPIA, KIR2DL1, TTC27, SLF1, KCNJ9, KLHL35, PRRG3, HRH4, RPP40, MCEE,
CFAP210, TRPV6, FGD1, MOB2, OR56A4, IL12A, CDK14, DSG1, MARCHF1, OR10K2, IGFBP1, ZSCAN29, CD226, SNORA13, RUMY4, ZNF681, KRT9, ANGPTL1, UBP1, LOC642316, RNF133, DUSP4, LINC00471, CEP15, LOC728323,
EDNRA, TFAP4, NLRP2, B3GALT5-AS1, ZNF615, IFNB1, PSD3, OR2K2, FLJ16171, R3HCC1, GYPA, ARSJ

Down-regulated or lower (288):
HNF4A, SERBP1, ADAM21, MIR519A2, BLID, MIR181A2, OR5T1, ST14, IL4, SNAI3-AS1, CHAMP1, SLCO1B1, MIR95, OR4C6, WFDC9, TESPA1, MAST3, SCARNA14, RARRES1, MIR299, TGFBR2, EFEMP1, OR10D3, SECTM1, LRRN1,
EPB41L4A, DNASE1L3, LRRC10, LIPN, CD82, PTGES, OR6A2, ABR, MIR301A, DPPA3, OR5M8, USP2, TP53INP1, LOC100131131, RNASE11, CD247, ABCC3, CFAP69, SERPINB9P1, GBP2, AKAP5, UHMK1, TRAF3IP2, ARPC4-TTLL3, SELENOP,
IL5, MRS2, ADGRG1, HGD, MIR21, MPZ, SLC22A24, PTX3, CD24, THAP2, FAM234B, SNORD116-16, ADAM20P1, MIR217, ZNF487, ABTB2, PSCA, TRERF1, CXCL16, HSFY1, MEAK7, SH3BGRL2, RNASEL, SNORD96B, CRX,
BTBD7, CYP2C18, SLC16A7, SLC51B, TAS2R50, PTBP3, GAL3ST1, TIMP2, WNT5A, LOC645188, MYO15B, GFPT2, GSTA4, MIR1-2, TBX22, ALOX5AP, VSIR, TRPM6, SYNPO, PUDP, AGA, MIR519A1, SSX3, IFITM10, FAP,
UTRN, LOC100130876, RAB8B, LYPD3, CAMK2D, CXXC5, STAMBP, ZNF763, MIR208A, CDKL3, MAP1A, HSD11B1, LINC01341, SLCO1C1, PLA2G4F, MIR135A2, GABRE, NCCRP1, RNFT2, UGT2B17, PIK3C2B, SNORD115-48, VEGFD, GCNT4, CA5B,
LINC01356, PLSCR4, OR6K3, SMPDL3A, ABCA13, PSTPIP2, DOCK11, MIR302B, TAS2R41, ANXA8, ARHGAP26, IL6ST, CP, ARL11, IL13RA2, ATP8A2, FABP3, SNORD115-28, SDCBP, SNORD115-31, SMCO2, VAV3, USH1C, AHNAK2, MAK,
OR2T4, LOC283588, COL12A1, GPR135, FAT3, RRM2B, SYTL4, GSN, ABCA1, FLJ35816, KSR1, SRPRA, CDKN1C, OR10J1, FLRT2, CYP2C8, SCG3, TLR4, MMP28, MATN2, LOC100508226, TP53INP2, TRIM29, CSRP1, CCDC73,
OR52I1, CSNK1D, RBMY1A3P, SLC6A12, RHOU, IGLON5, BEND2, PDGFA, TRIM36, CPEB4, BAMBI, GTSCR1, KCNH8, SNED1, ANKRD29, GAS6-AS1, ZP1, NR5A2, MIR224, ST6GALNAC2, LINC00528, C9orf57, SNORD113-4, EPS8L3, PDE5A,
XKRX, TRIM31, LINC01152, CRIP2, LYST, ARB2BP, OR51T1, GPR65, SHISAL2B, FOXN1, PRO2012, CFAP206, SESN3, PRAMEF6, CNTNAP1, LINC01559, NUBP1, NR1H4, IRF2, MBOAT1, MUC16, KITLG, MIR517C, TRIML1, AGBL4,
SORL1, CRABP2, RBMY2EP, ABCG1, ZFHX4, ARMCX2, SNORD115-7, CFAP91, FLJ44838, GJA10, MSTN, MIR181A1, ECM1, SERPINE1, HEY2, MUC13, ZKSCAN7, CYP1A1, VTN, SENP2, SOX7, AQP3, CYBRD1, BMF, CD244,
KRT28, MINDY1, AMMECR1, FRS2, GZMK, PAAF1, PLEKHA1, PMCHL1, LINC01512, OR2T27, LINC00470, SDC3, CROT, EQTN, F2RL1, LGALS13, IFNE, GSDMC, CASTOR3P, AGFG2, CYP3A5, OR2L8, BCL2L15, CYFIP2, MIR376C,
MIR302A, CORO6, NANOGNB, AGT, MIA2, TMEM37, GPR137B, HTN1, REEP3, SERINC5, HTR1D, CASTOR2, PLS1
